Gene set: LJP006 MDAMB231 3H-AT-7519-3.33
Species: Homo sapiens
Database: Enrichr library LINCS L1000 Chem Pert
Set type: genes differentially expressed after treatment with a drug or compound
Resource: https://clue.io/

Up-regulated or higher (64):
- DNAJC12 (DnaJ heat shock protein family (Hsp40) member C12)
- FKBP1B (FKBP prolyl isomerase 1B)
- ARL3 (ARF like GTPase 3)
- NREP (neuronal regeneration related protein)
- CTTN (cortactin)
- GLG1 (golgi glycoprotein 1)
- VWA8 (von Willebrand factor A domain containing 8)
- THY1 (Thy-1 cell surface antigen)
- TSPAN13 (tetraspanin 13)
- EFEMP2 (EGF-like fibulin extracellular matrix protein 2)
- TCF4 (transcription factor 4)
- TMEM47 (transmembrane protein 47)
- PSENEN (presenilin enhancer, gamma-secretase subunit)
- HLA-DPA1 (major histocompatibility complex, class II, DP alpha 1)
- ASPN (asporin)
- RUBCNL (rubicon like autophagy enhancer)
- CCPG1 (cell cycle progression 1)
- MYB (MYB proto-oncogene, transcription factor)
- SERPINE2 (serpin family E member 2)
- COL3A1 (collagen type III alpha 1 chain)
- NUCB1 (nucleobindin 1)
- ALDH5A1 (aldehyde dehydrogenase 5 family member A1)
- TIMP3 (TIMP metallopeptidase inhibitor 3)
- COMP (cartilage oligomeric matrix protein)
- CSTA (cystatin A)
- ACAA1 (acetyl-CoA acyltransferase 1)
- JAM3 (junctional adhesion molecule 3)
- COX7A1 (cytochrome c oxidase subunit 7A1)
- TPGS2 (tubulin polyglutamylase complex subunit 2)
- CA2 (carbonic anhydrase 2)
- ST6GAL1 (ST6 beta-galactoside alpha-2,6-sialyltransferase 1)
- GPM6A (glycoprotein M6A)
- C1orf54 (chromosome 1 open reading frame 54)
- FCGRT (Fc gamma receptor and transporter)
- AHCY (adenosylhomocysteinase)
- LPL (lipoprotein lipase)
- PADI2 (peptidyl arginine deiminase 2)
- ARF3 (ARF GTPase 3)
- CTSB (cathepsin B)
- TMBIM6 (transmembrane BAX inhibitor motif containing 6)
- COL9A3 (collagen type IX alpha 3 chain)
- POSTN (periostin)
- PAPSS1 (3'-phosphoadenosine 5'-phosphosulfate synthase 1)
- ECHDC2 (enoyl-CoA hydratase domain containing 2)
- PLBD1 (phospholipase B domain containing 1)
- RBP1 (retinol binding protein 1)
- PLS3 (plastin 3)
- IFI6 (interferon alpha inducible protein 6)
- AEBP1 (AE binding protein 1)
- ABCC3 (ATP binding cassette subfamily C member 3)
- CXCL5 (C-X-C motif chemokine ligand 5)
- QPRT (quinolinate phosphoribosyltransferase)
- MBTPS1 (membrane bound transcription factor peptidase, site 1)
- SEL1L3 (SEL1L family member 3)
- MXRA5 (matrix remodeling associated 5)
- CDH1 (cadherin 1)
- CDH2 (cadherin 2)
- COL1A2 (collagen type I alpha 2 chain)
- PEG3 (paternally expressed 3)
- HLA-DRA (major histocompatibility complex, class II, DR alpha)
- COL8A2 (collagen type VIII alpha 2 chain)
- HSP90B1 (heat shock protein 90 beta family member 1)
- IGFBP2 (insulin like growth factor binding protein 2)
- CSF2RB (colony stimulating factor 2 receptor subunit beta)

Down-regulated or lower (145):
SFRP1, IER2, TSC22D2, PTGER4, CHIC2, CD24, RHOB, SLC30A1, KDM3A, ADRB2, SCGB2A2, MED17, FOXO3, FEM1B, TGIF1, CDCA4, NET1, TNFAIP3, SGK1, CST7, MAFB, PLK2, MAFF, GATA3, NFIL3,
JUND, DUSP6, SACS, TACSTD2, NUP62, DDIT4, GABPB1, TUFT1, SIK1, BMP2, RIN2, CDKN1B, CREBBP, SOCS1, KLF10, TBPL1, AHR, RRAS2, MYC, SERTAD2, DUSP5, LDLR, RND3, INSIG1, SNRK,
NOTCH2NLA, XBP1, TFAP2C, IER5, NFKBIA, JUNB, SOX9, MED13, RBM15, HES1, BCL6, AURKA, KAT6A, GADD45B, ENC1, CYP1B1, CCNE2, CITED2, FOXJ3, PLAGL2, TIPARP, LRIG1, FEM1C, SAP30, JUN,
ETS2, FZD7, SUV39H1, DYRK2, CNOT4, TFAP2A, MTF2, BMP4, ZFP36L2, SMAD3, IRS2, CDK5R1, SERPINB2, CDC25A, DUSP4, PPP1R15A, KLHL21, RPP38, CLU, SNAI2, APOLD1, KLF4, KBTBD2, IER3, CEBPB,
NR3C1, SINHCAF, GADD45A, KLF6, PMAIP1, PFKFB3, ZFP36L1, PHLDA1, FOSL1, GTF2B, CCNF, ISG20L2, EIF5, JARID2, LPIN1, BTG1, AMOTL2, HSPB8, DKK1, CDKN2AIP, DNAJB1, WEE1, PFKP, ADAMTS1, ARL4C,
ISG20, STX3, PLEKHF2, RLF, PPM1D, GEM, SLC20A1, SPRY2, MCL1, NGDN, NRIP1, MAT2A, TBP, DCLK1, HMGCS1, ADM, SLC19A2, ATF3, CCN1, FASTKD5
